Organism: Saccharomyces cerevisiae
Source: BioGRID ORCS
Library: Yeast Editing Library (Kruglyak, 2022) (Cytosine Base Editing-Mediated Gene Perturbation, perturbation, BE3)
Format: Pool, phenotype screen
Genes scored: 4487
Analysis: Log2 Fold Change (L2FC)
Hit criterion: Score.2 (q-Value) < 0.05
Study: Schubert OT (2022), PMID 36326816

Hits (101):
- YDR341C (arginine--tRNA ligase): Log2FC -1.8
- ILS1 (isoleucine--tRNA ligase ILS1): Log2FC -1.77
- FAL1 (ATP-dependent RNA helicase FAL1): Log2FC -1.43
- DBP7 (putative ATP-dependent RNA helicase): Log2FC -1.41
- DBP9 (ATP-dependent DNA/RNA helicase): Log2FC -1.39
- PRP28 (mRNA splicing protein PRP28): Log2FC -1.38
- ACS2 (acetate--CoA ligase ACS2): Log2FC -1.38
- ECM16 (ATP-dependent RNA helicase ECM16): Log2FC -1.34
- LCB1 (serine C-palmitoyltransferase LCB1): Log2FC -1.32
- LCB2 (serine C-palmitoyltransferase LCB2): Log2FC -1.3
- ARB1 (ATP-binding cassette family ATPase ARB1): Log2FC -1.28
- PRP43 (DEAH-box ATP-dependent RNA helicase PRP43): Log2FC -1.28
- ROK1 (RNA-dependent ATPase ROK1): Log2FC -1.28
- RVB2 (RuvB family ATP-dependent DNA helicase reptin): Log2FC -1.27
- CFD1 (iron-sulfur cluster assembly protein CFD1): Log2FC -1.25
- RPA49 (DNA-directed RNA polymerase I subunit RPA49): Log2FC -1.22
- ACC1 (acetyl-CoA carboxylase ACC1): Log2FC -1.21
- ERG20 (bifunctional (2E,6E)-farnesyl diphosphate synthase/dimethylallyltranstransferase): Log2FC -1.18
- MAP1 (methionine aminopeptidase MAP1): Log2FC -1.17
- RNR2 (ribonucleotide-diphosphate reductase subunit RNR2): Log2FC -1.16
- STT4 (1-phosphatidylinositol 4-kinase STT4): Log2FC -1.16
- FUN12 (translation initiation factor eIF5B): Log2FC -1.15
- POP1 (ribonuclease P/MRP protein subunit POP1): Log2FC -1.15
- SUP35 (translation termination factor GTPase eRF3): Log2FC -1.14
- GDI1 (Gdi1p): Log2FC -1.14
- RPO31 (DNA-directed RNA polymerase III core subunit RPO31): Log2FC -1.14
- CHS1 (chitin synthase CHS1): Log2FC -1.13
- MCK1 (serine/threonine/tyrosine protein kinase MCK1): Log2FC -1.11
- REB1 (DNA-binding protein REB1): Log2FC -1.1
- TRL1 (tRNA ligase): Log2FC -1.1
- SRP54 (RNA-binding signal recognition particle subunit SRP54): Log2FC -1.06
- DHR2 (RNA helicase): Log2FC -1.05
- PCM1 (phosphoacetylglucosamine mutase PCM1): Log2FC -1.04
- DBP6 (putative ATP-dependent RNA helicase DBP6): Log2FC -1.02
- KRS1 (lysine--tRNA ligase KRS1): Log2FC -1.01
- RIB3 (3,4-dihydroxy-2-butanone-4-phosphate synthase RIB3): Log2FC -1.01
- CDC43 (protein geranylgeranyltransferase type I subunit CDC43): Log2FC -1.01
- RPC40 (DNA-directed RNA polymerase core subunit RPC40): Log2FC -1
- TAD3 (Tad3p): Log2FC -0.99
- MAS2 (mitochondrial-processing protease subunit alpha): Log2FC -0.98
- RPC25 (DNA-directed RNA polymerase III subunit RPC25): Log2FC -0.98
- RRB1 (ribosome biosynthesis protein RRB1): Log2FC -0.97
- ILV3 (dihydroxy-acid dehydratase ILV3): Log2FC -0.96
- PKC1 (protein kinase C): Log2FC -0.94
- TOR2 (phosphatidylinositol kinase-related protein kinase TOR2): Log2FC -0.93
- SUR1 (mannosylinositol phosphorylceramide synthase catalytic subunit SUR1): Log2FC -0.93
- SUA5 (threonylcarbamoyladenylate synthase): Log2FC -0.92
- PWP1 (rRNA-processing protein PWP1): Log2FC -0.92
- TFC6 (transcription factor TFIIIC subunit TFC6): Log2FC -0.9
- NEW1 (New1p): Log2FC -0.9
- IRA2 (Ras GTPase activating protein IRA2): Log2FC -0.89
- TRM5 (tRNA (guanine) methyltransferase): Log2FC -0.88
- DPB11 (protein kinase activating protein DPB11): Log2FC -0.88
- NMT1 (glycylpeptide N-tetradecanoyltransferase NMT1): Log2FC -0.88
- RCL1 (rRNA-processing endoribonuclease): Log2FC -0.87
- TIF5 (translation initiation factor eIF5): Log2FC -0.86
- RSP5 (NEDD4 family E3 ubiquitin-protein ligase): Log2FC -0.85
- RRP4 (exosome non-catalytic core subunit RRP4): Log2FC -0.85
- NEO1 (aminophospholipid-translocating P4-type ATPase NEO1): Log2FC -0.84
- RIA1 (GTPase RIA1): Log2FC -0.84
- MPF1 (Mpf1p): Log2FC -0.83
- RSC2 (Rsc2p): Log2FC -0.82
- SPB4 (ATP-dependent RNA helicase SPB4): Log2FC -0.81
- WRS1 (tryptophan--tRNA ligase WRS1): Log2FC -0.81
- MEC3 (Mec3p): Log2FC -0.79
- RPA135 (DNA-directed RNA polymerase I core subunit RPA135): Log2FC -0.76
- CTK2 (Ctk2p): Log2FC -0.75
- RAP1 (DNA-binding transcription factor RAP1): Log2FC -0.75
- RET1 (DNA-directed RNA polymerase III core subunit RET1): Log2FC -0.75
- MAK16 (ribosome biosynthesis protein MAK16): Log2FC -0.74
- GCD14 (tRNA 1-methyladenosine methyltransferase subunit GCD14): Log2FC -0.74
- CDC1 (putative lipid phosphatase CDC1): Log2FC -0.72
- ERG25 (methylsterol monooxygenase): Log2FC -0.72
- AIP5 (Aip5p): Log2FC -0.71
- HCA4 (RNA-dependent ATPase HCA4): Log2FC -0.71
- CRS1 (cysteine--tRNA ligase): Log2FC -0.69
- ERB1 (ribosome biogenesis protein ERB1): Log2FC -0.66
- TRM112 (RNA methylation protein TRM112): Log2FC -0.65
- DRS1 (putative ATP-dependent RNA helicase): Log2FC -0.59
- MOT1 (DNA-binding ATPase): Log2FC 0.52
- AMD1 (AMP deaminase): Log2FC 0.6
- HAL5 (protein kinase HAL5): Log2FC 0.63
- TIM23 (protein transporter TIM23): Log2FC 0.64
- HDA2 (Hda2p): Log2FC 0.65
- HEM2 (porphobilinogen synthase HEM2): Log2FC 0.7
- HEM3 (hydroxymethylbilane synthase): Log2FC 0.75
- BUR6 (negative cofactor 2 transcription regulator complex subunit BUR6): Log2FC 0.77
- PMR1 (Ca(2+)/Mn(2+)-transporting P-type ATPase PMR1): Log2FC 0.78
- PPH3 (phosphoprotein phosphatase PP4 catalytic subunit PPH3): Log2FC 0.79
- MSL5 (mRNA splicing protein MSL5): Log2FC 0.81
- HEM12 (uroporphyrinogen decarboxylase HEM12): Log2FC 0.86
- SOD1 (superoxide dismutase SOD1): Log2FC 0.86
- TUP1 (chromatin-silencing transcriptional regulator TUP1): Log2FC 0.88
- RRD1 (peptidylprolyl isomerase RRD1): Log2FC 0.91
- ROX1 (Rox1p): Log2FC 1.05
- THO2 (Tho2p): Log2FC 1.13
- ADK1 (adenylate kinase ADK1): Log2FC 1.14
- BST1 (Bst1p): Log2FC 1.15
- HEM1 (5-aminolevulinate synthase): Log2FC 1.24
- SAP155 (Sap155p): Log2FC 1.27
- SIT4 (type 2A-related serine/threonine-protein phosphatase SIT4): Log2FC 1.45

Screen: Increased/decreased protein abundance (RNR2 (YJL026W)) in BY4741
Authors screened for genes whose perturbation by a cytosine base editor resulted in modified abundance of a GFP tagged reporter protein (RNR2 (YJL026W))|Authors used FACS to isolate cell populations which very high or very low GFP.|Genes with a significant  negative logfold change show high abundance in low GFP populations compared to high GFP populations suggesting perturbation of the gene results in decreased abundance of the tagged gene.|Genes with a signigicant positive logfold change show high abundance in high GFP populations compared to low GFP populations suggesting perturbation of the hit gene results in increased abundance of the  tagged gene.
Cells: BY4741 (Saccharomyces cerevisiae)
Setup: Timecourse, 9 Hours
Phenotype: protein/peptide accumulation
